# BRD-A26595446_T0513-6584_HA1E_6.0_h_10.0_um

Organism: Homo sapiens
Source: Harmonizome dataset LINCS L1000 CMAP Signatures of Differentially Expressed Genes for Small Molecules
Set type: small molecule perturbation
Association: gene-small molecule associations by differential expression of gene following small molecule perturbation
Measurement: gene expression by L1000 assay

Increased expression (62):
KRT14 RALA HLA-DQA1 PHLDA1 1060P11.3 JCHAIN HMOX1 ANXA1 KRT6B MTHFD2 HSPA1A HMGCS1 IGL SLC7A11 IGKC BAG3 HSPH1 TRIB3 CYP1B1 CRK CDKN1A DNAJB9 SUB1 DUSP6 DNAJA1
ASNS EIF5 UGDH IGKV4-1 XBP1 IGLV2-23 TARS1 TRBC1 HSPA6 KRT5 NUP58 ATP2B1 IGKV1-5 IGHD SCD TIPARP CEBPB IGLJ3 DNAJB1 ME1 DDIT3 SAT1 SERPINB1 CTH IGHM
HERPUD1 AZIN1 IER5 INSIG1 BTG1 TXNRD1 CSRP1 RYBP ELL2 UBB GUSBP11 PCK2

Decreased expression (21):
C2CD5, PNMA2, PLAC8, IMPA2, TSPAN12, BAD, ANOS1, DAPK1, RNF128, ID2, HLA-B, GINS1, CCL2, PLS1, B3GNT1, ALOX5, NREP, GADD45B, IGFBP5, MAGED1, EDN1
